# MAP2K1 CPC014 A375 6H:BRD-A50454580-001-01-1:10

Organism: Homo sapiens
Source: KEA3, L1000FWD kinase drug targets library
Content: genes that change under drugs that target the kinase (L1000)

Genes (445):
ABAT, ABCC6, ACOX2, ACVR1, ADCY7, ADD3, ADGRF5, ADH1C, ADH5, ADORA2B, ADRB2, AHCYL1, AK2, AKR7A2, ALDH1A1, ALDH3A1, ALDH5A1, ALDOB, AMIGO2, AMZ2, ANXA5, APOC1, APOD, AQP1, AQP3,
ARAP3, ARHGAP29, ARHGEF2, ARPC1B, ASPH, ASPN, ASTN2, ATP1A2, ATP2B4, ATP6V0E2, ATP6V1A, ATP6V1G1, ATP8B1, AZGP1, BCL2A1, BEX1, BHLHE41, BLNK, BMP2, BMP4, C2CD2, CACNA2D2, CALD1, CALR, CAMKK2,
CANX, CARD10, CAVIN3, CCDC86, CCL2, CCL20, CCN2, CCNB1, CCND1, CCND2, CD200, CD320, CD44, CD55, CD59, CD9, CD93, CDA, CDC42EP3, CDH5, CDKN1B, CELSR2, CEMIP, CEMIP2, CHAC1,
CHMP4A, CHST15, CKAP4, CLEC2B, CLGN, CLIC3, CMAHP, CNPY2, COL13A1, CPNE3, CRYAB, CSTA, CTNND2, CTSK, CXADR, CXCL8, DAB2, DCN, DDAH1, DDB2, DDX17, DDX3Y, DIP2C, DIPK1A, DNAJB6,
DOCK4, DUSP4, DUSP5, DUSP6, EDEM1, EFHD1, EFNB2, EGFL7, EIF5A, EIF5B, ELK3, EMG1, EMP1, ENO2, ENPP1, EPB41L3, EPN2, EPS8L2, ESR1, ETNK1, ETV1, ETV5, EZR, F12, F2RL1,
F5, FABP5, FBLN1, FCER1A, FCMR, FGFR1, FIS1, FKBP11, FMO1, FOSL1, FOSL2, FOXA2, FXYD2, GABBR2, GABRP, GALC, GALNT12, GALNT6, GASK1B, GATA3, GATM, GCH1, GDF15, GFAP, GIMAP6,
GJA1, GLRX, GMPS, GNMT, GNS, GOLT1B, GPI, GPM6A, GPM6B, GPR161, GPRC5B, GPX1, GRB10, GRB14, GRK5, GSAP, GSN, GSTA1, GSTM3, GTPBP8, GUCY1A1, H4C11, H4C3, HACD3, HBEGF,
HES1, HK2, HLA-DQA1, HMGCS1, HNRNPC, HOXC10, HOXC6, HPGD, HS2ST1, HSPA2, HSPA6, HSPB8, HSPH1, IARS2, ICAM1, ICAM2, ID1, ID4, IER2, IER3, IFI16, IFI27, IFI44, IFNGR1, IFRD2,
IGFBP3, IGFBP5, IGL, IL6R, IL7R, IRS2, ISG20, ITGA6, JAG1, KAZN, KDR, KLF10, KLF13, KLF2, KLK10, KLK11, KRAS, KRT18, KYNU, LAMB3, LAMC1, LAMC2, LEF1, LGALS3, LRIG1,
LRRC15, LRRFIP1, LSM5, LTB, LY96, LYZ, MAFF, MAOB, MAP2K3, MAPK1IP1L, MAPT, MARCKS, MBNL1, MBNL2, MCOLN1, MECOM, MEGF9, MEIS2, MET, MICAL2, MLPH, MMD, MMP1, MMP9, MNDA,
MPO, MSL1, MT1F, MT1G, MT1H, MT1HL1, MT1X, MXRA7, MYC, MYO1B, NAMPT, NDRG2, NEBL, NEDD4L, NEFM, NELL2, NET1, NETO2, NFATC3, NIBAN1, NKTR, NLRP1, NME4, NOP2, NOSIP,
NPR3, NQO1, NT5E, NUSAP1, OLFML3, OPHN1, PBX1, PCDH9, PCP4, PDXK, PDZK1, PDZK1IP1, PECAM1, PEG3, PENK, PGC, PHLDA1, PHLDA2, PIK3C2B, PJA2, PKM, PKP1, PKP2, PLAU, PLAUR,
PLEKHA1, PLK1, PLK2, PLP1, PLS3, PLXNC1, PMP2, POLR2I, PON3, POPDC3, PPOX, PPP1CB, PPP1R3C, PRKAR2B, PRKCA, PRKCB, PRKCI, PROM1, PRRC2C, PRSS2, PTGDS, PTPN12, PTPRG, PWP1, QKI,
RAB11FIP1, RAB25, RAB38, RAB40B, RAB8A, RAD21, RASSF2, RBBP4, RBBP7, RCBTB2, RDX, RGS5, RNASE6, RPA1, RPN2, RRP15, S100A12, SAT1, SCAMP1, SCAND1, SCD, SCD5, SCGB1A1, SCGB2A1, SCRG1,
SDC1, SDS, SEMA3C, SEMA5A, SERPIND1, SERPINE2, SFTPB, SGK1, SH3BGRL, SH3GL3, SH3YL1, SKAP2, SLC16A4, SLC24A3, SLC25A13, SLC26A2, SLC39A14, SLC39A4, SLC39A8, SLC3A1, SLC43A3, SLC6A8, SLC7A1, SLPI, SNAI2,
SNRK, SNRPA, SOX17, SOX2, SPINK1, SPRED2, SPRY1, SPRY2, SPRY4, SQOR, SRC, SRP72, ST3GAL6, STAR, STAT1, STC1, STC2, STEAP1, STK17A, STK38L, STMN2, STX1A, SVIL, SYNM, SYT1,
TACC2, TFPI2, TGFBI, TGFBR2, THBD, THBS1, TIE1, TLE4, TM4SF1, TMEM100, TMEM204, TMEM45A, TMSB15A, TNFRSF25, TOMM20, TOP1, TP53, TPM4, TRIB2, TRIM29, TSPAN5, TSPAN6, TTYH1, TXNDC9, UBE2G1,
UBE3C, UFC1, UGT2B15, UGT2B17, UGT2B28, UPP1, UTP25, VAT1, VCAM1, VCAN, VDAC1, VEGFA, VGLL1, VLDLR, VSNL1, WASF2, WASHC4, XPNPEP2, ZMAT3, ZNF281
